Set: LJP008 HCC515 24H-KU-55933-10
Species: Homo sapiens
Database: Enrichr library LINCS L1000 Chem Pert
Set type: genes differentially expressed after treatment with a drug or compound
Resource: https://clue.io/

Up-regulated or higher (74):
- AKR1C1 (aldo-keto reductase family 1 member C1)
- AKR1C2 (aldo-keto reductase family 1 member C2)
- AKR1C3 (aldo-keto reductase family 1 member C3)
- ALDH1A1 (aldehyde dehydrogenase 1 family member A1)
- ALDH3A1 (aldehyde dehydrogenase 3 family member A1)
- AMIGO2 (adhesion molecule with Ig like domain 2)
- BHLHE41 (basic helix-loop-helix family member e41)
- BLVRB (biliverdin reductase B)
- CD55 (CD55 molecule (Cromer blood group))
- CD59 (CD59 molecule (CD59 blood group))
- CFH (complement factor H)
- CLGN (calmegin)
- CTSA (cathepsin A)
- CTSD (cathepsin D)
- CTSL (cathepsin L)
- CUTA (cutA divalent cation tolerance homolog)
- CYP1B1 (cytochrome P450 family 1 subfamily B member 1)
- DEPP1 (DEPP autophagy regulator 1)
- DHCR24 (24-dehydrocholesterol reductase)
- DUSP3 (dual specificity phosphatase 3)
- ECI2 (enoyl-CoA delta isomerase 2)
- FTH1 (ferritin heavy chain 1)
- FZD7 (frizzled class receptor 7)
- G6PD (glucose-6-phosphate dehydrogenase)
- GLRX (glutaredoxin)
- GNPDA1 (glucosamine-6-phosphate deaminase 1)
- GNS (glucosamine (N-acetyl)-6-sulfatase)
- GPX3 (glutathione peroxidase 3)
- GRN (granulin precursor)
- HACD3 (3-hydroxyacyl-CoA dehydratase 3)
- HEXB (hexosaminidase subunit beta)
- HMOX1 (heme oxygenase 1)
- ICAM1 (intercellular adhesion molecule 1)
- LAMP2 (lysosome associated membrane protein 2)
- LEPROT (leptin receptor overlapping transcript)
- LY96 (lymphocyte antigen 96)
- MACF1 (microtubule actin crosslinking factor 1)
- MDK (midkine)
- ME1 (malic enzyme 1)
- MMP12 (matrix metallopeptidase 12)
- MYOF (myoferlin)
- NEU1 (neuraminidase 1)
- NUPR1 (nuclear protein 1, transcriptional regulator)
- PAWR (pro-apoptotic WT1 regulator)
- PBXIP1 (PBX homeobox interacting protein 1)
- PDLIM5 (PDZ and LIM domain 5)
- PDZK1IP1 (PDZK1 interacting protein 1)
- PFKM (phosphofructokinase, muscle)
- PLIN2 (perilipin 2)
- PLPP3 (phospholipid phosphatase 3)
- PODXL (podocalyxin like)
- RAP1GAP (RAP1 GTPase activating protein)
- RNASE1 (ribonuclease A family member 1, pancreatic)
- RRAGC (Ras related GTP binding C)
- SERPINB1 (serpin family B member 1)
- SLC30A1 (solute carrier family 30 member 1)
- SLC38A6 (solute carrier family 38 member 6)
- SLPI (secretory leukocyte peptidase inhibitor)
- SOD2 (superoxide dismutase 2)
- SQSTM1 (sequestosome 1)
- SULT1C2 (sulfotransferase family 1C member 2)
- TCIM (transcriptional and immune response regulator)
- TFPI (tissue factor pathway inhibitor)
- TM4SF4 (transmembrane 4 L six family member 4)
- TPP1 (tripeptidyl peptidase 1)
- TSC22D3 (TSC22 domain family member 3)
- TSPAN13 (tetraspanin 13)
- TXNRD1 (thioredoxin reductase 1)
- UCHL1 (ubiquitin C-terminal hydrolase L1)
- UGDH (UDP-glucose 6-dehydrogenase)
- VAMP8 (vesicle associated membrane protein 8)
- VAT1 (vesicle amine transport 1)
- WDR45B (WD repeat domain 45B)
- XIST (X inactive specific transcript)

Down-regulated or lower (58):
SERPINF1, LUM, HMGB1, ATP1A2, CXCL14, LMNB1, NETO2, RPL37A, EFS, DDX3Y, CD69, ME2, COL1A2, IFRD2, DUSP2, GGH, PRPF4, MX1, RPS4Y1, PRKCB, CALM1, IFI44L, CCNA2, ZEB2, SET,
KCNMA1, HSPD1, LDHB, CASP2, SPARC, COL3A1, IGF1, CCL4, PTN, IGL, EZH2, RUBCNL, HNRNPL, ZNF22, TCF4, PLBD1, RBP1, FABP5, IFI6, CDK1, SNRPD1, POLE2, POSTN, MT1E, FXYD1,
IFI44, PIK3R1, COL5A2, KCNJ2, NUTF2, PCLAF, BCHE, SRSF6
